Gene set: FOXP1 Up-Regulated Genes In Striatum Of WT Mice GSE104990
Species: Homo sapiens
Database: Enrichr library HDSigDB Human 2021
Study: GSE104990
Set type: gene signatures collected for Huntington's disease research
Resource: https://www.hdinhd.org/

Genes (12):
- ACTN3 (actinin alpha 3)
- ARHGAP17 (Rho GTPase activating protein 17)
- COL23A1 (collagen type XXIII alpha 1 chain)
- FOXP2 (forkhead box P2)
- FRMPD1 (FERM and PDZ domain containing 1)
- HOXC6 (homeobox C6)
- PAX7 (paired box 7)
- PCDHB10 (protocadherin beta 10)
- PCDHB9 (protocadherin beta 9)
- PHOX2A (paired like homeobox 2A)
- TWIST1 (twist family bHLH transcription factor 1)
- WNT11 (Wnt family member 11)
